Gene list: CRCGN009_HEPG2_24H:B15
Species: Homo sapiens
Database: Harmonizome dataset Carcinogenome Chemical Perturbation Carcinogenicity Signatures
Description: 2,4-dichlorophenoxyacetic acid 10.0 um perturbation at 24 h in HEPG2 (Carcinogenome)
Set type: small molecule perturbation
Association: gene-small molecule perturbation associations by differential expression of gene following small molecule perturbation
Measurement: gene expression by L1000 assay

Increased expression (25):
- P4HTM (prolyl 4-hydroxylase, transmembrane)
- NUDT9 (nudix hydrolase 9)
- RRS1 (regulator of ribosome synthesis 1)
- DIPK1A (divergent protein kinase domain 1A)
- SRC (SRC proto-oncogene, non-receptor tyrosine kinase)
- MYLK (myosin light chain kinase)
- CARMIL1 (capping protein regulator and myosin 1 linker 1)
- CCL2 (C-C motif chemokine ligand 2)
- UBQLN2 (ubiquilin 2)
- RPL39L (ribosomal protein L39 like)
- MAPKAPK5 (MAPK activated protein kinase 5)
- HERC6 (HECT and RLD domain containing E3 ubiquitin protein ligase family member 6)
- CHMP6 (charged multivesicular body protein 6)
- HEBP1 (heme binding protein 1)
- KDM5A (lysine demethylase 5A)
- CXCL2 (C-X-C motif chemokine ligand 2)
- NOSIP (nitric oxide synthase interacting protein)
- MAP7 (microtubule associated protein 7)
- BAX (BCL2 associated X, apoptosis regulator)
- TENT4A (terminal nucleotidyltransferase 4A)
- PPARG (peroxisome proliferator activated receptor gamma)
- SMAD3 (SMAD family member 3)
- NME3 (NME/NM23 nucleoside diphosphate kinase 3)
- TIAM1 (TIAM Rac1 associated GEF 1)
- BPHL (biphenyl hydrolase like)

Decreased expression (35):
IARS2, MRPS2, TLCD3A, COG2, CSK, UBE3C, CDC20, SLC7A5, PPP2R5E, PKIG, ENOPH1, ST6GALNAC2, TLR4, LDHD, DHRS7, EIF5, ZMIZ1, ITGB1BP1, VDAC1, UGDH, TRIB3, CCNB2, KDM3A, OXA1L, ZW10,
ATP6V1D, FASTKD5, NRIP1, NR2F6, EGF, ZNF586, KCNN1, BIN2, PAEP, PRPF4
